Set: CPC006 SKM1 6H-l-sulforophane-10.0
Species: Homo sapiens
Database: Enrichr library LINCS L1000 Chem Pert
Set type: genes differentially expressed after treatment with a drug or compound
Resource: https://clue.io/

Up-regulated or higher (79):
TAPBPL, HADHA, STIMATE, SIGLEC8, AAGAB, ARIH1, ARHGAP25, GMFB, NREP, ODAD2, PPWD1, APOE, CENPC, HOMER2, DSG2, LAMB4, AP2S1, FAH, RNH1, AKAP9, OPRM1, ERLIN1, UBE2C, DICER1, BIN3,
PPP1CA, NTRK2, SYNGR3, TJP1, PRKX, MARS1, ULK2, REG1CP, MPC2, PIP4K2C, ABR, SMC1A, PHGDH, BATF, XBP1, ATP6V1E1, KLHL21, KNL1, HES1, CLDN7, IDUA, CFH, CDC27, ACAA2, EAPP,
CXCR1, SMYD3, RAB11FIP2, CCNB1, HSP90B1, ACOX1, SNAP25, PTK2B, MAGOHB, RITA1, TRIM13, FBXW10B, TMT1A, CTDP1, DENR, IL13RA1, CGREF1, HUNK, TNK2, GCAT, ABI2, ARSD, CDHR1, CEP97, RREB1,
AKAP8L, SLC26A1, SPICE1, CORO1A

Down-regulated or lower (71):
BPESC1, ADAM28, KCNA3, ARPC2, SPEN, DPP6, ADAMTS7, FOXD2, ICAM1, EPHA3, IFNA2, NOVA2, NABP2, TBC1D1, PSMG1, YWHAE, NCK2, CYP3A43, PRRC2C, CDK17, CEP76, AHCYL2, CDK10, ZNRF4, B4GALT1,
BIRC5, HLA-DRA, MCM3, NPY, STUM, FHL1, PTPRF, ZNF821, ENDOU, ZNF862, ZNF443, BCAR3, TARBP1, LHCGR, ZP2, ASPN, POLR1HASP, ERG28, CD6, GOSR1, GAPDH, ATP2B2, EPB41L2, ZNF839, EPS8L1,
CAPG, PAIP1, DDX19A, ZNF83, BAG3, LPGAT1, NQO2, MSX1, MAPKBP1, ST6GAL1, NRAS, GABBR2, AP3S2, ULBP1, PEG3, BEND5, IFFO1, ECEL1, ITCH, AGL, ATP6V0C
